Gene list: CPC006 SKM1 6H-abt-751-10.0
Species: Homo sapiens
Database: Enrichr library LINCS L1000 Chem Pert
Set type: genes differentially expressed after treatment with a drug or compound
Resource: https://clue.io/

Up-regulated or higher (133):
ZNF274, KLF15, COX7B, CCHCR1, TSC22D3, EN1, HOMER2, DCTD, ERAP1, AGO2, RPL18, DKFZP434A062, ACAA2, NOS3, ZC3H7B, MVB12B, HADHA, CDC20, AAK1, CEP68, AQP1, CLDN7, ARID5B, RTCB, SMC1A,
PTMA, PLXNA1, FDFT1, RNH1, CBX8, ATXN2L, PRKCH, FGF8, FOXD2, TFDP1, AP2S1, GRIN1, EPHB3, HNRNPH3, ACTL8, RBM6, RNPS1, DDX27, HUNK, APOE, CLN8, UBE2C, CDHR1, EIF4B, SLC35A3,
MIA2, ATN1, CSNK1G1, REEP5, STIMATE, PRPF18, P2RY2, NTRK2, PTK2B, IPO9, INO80B, FAM149B1, APOB, CLU, ALOX5AP, MPP3, DBP, CA3, OSGIN1, JPT2, ULK2, CFH, ACTL6B, WSB2, CD164,
CTTN, DPM2, NPHS2, COMMD8, PIGH, STX1A, COX6A2, PTBP2, ATF1, P2RY14, ALDH18A1, CCT8L2, COPZ2, AQP8, WNT7A, CA14, ABCC5, BCL10, RGS5, ADAM28, CGGBP1, HNRNPH2, CLOCK, EHD1, ART1,
HNF4A, SYNE2, RSU1, CRY2, CDC42EP4, ANK2, GYS1, ERLIN1, DNTTIP2, HEY1, EPHA3, ADCYAP1, IQCC, CCZ1, RAC2, PKLR, HMX1, GAA, COIL, ARHGAP12, EDA2R, COX7A2, ABCC6, DPM3, ZNF493,
UBE2J1, HTR5A, AGL, FOXG1, CAPRIN1, ENSA, CSNK1E, COL4A3

Down-regulated or lower (74):
ABHD2, ANGPT2, AOX1, APBA1, ARID4B, ASPN, ATF7IP, BMP10, BZW1, C1orf35, C6orf62, CAPRIN2, CCL18, CCNB1, CD163, CDC14B, CDK5RAP3, CEP135, CLK4, COA3, COL4A3, CORIN, CYP51A1, DICER1, DLGAP1,
DNAH3, DNAJC9, DNPH1, DPP6, DPY19L2P2, DTNA, DUSP4, EDA, EFCAB14, ENPP1, ESRP2, ETV6, FAM120A, FLI1, FLNB, GART, GATA3, HAVCR1, HCG4B, HGS, HK3, HLA-DRA, HOXA10, HSPA1A, HTATSF1,
IL13RA1, ITGA5, ITGA6, KCNH4, KNOP1, LOC100499177, LOC644450, LPGAT1, MBNL1, MIIP, NCK2, NEU2, NOLC1, NRG1, PARD3, PNLIPRP2, PSMG1, QTGAL, RBMS1, SHTN1, SPEN, TBP, TNFRSF4, TNIP1
